PKNOX1
Homo sapiens, CM4AI KOLF21J CRISPRi Gene Perturbation Atlas, Harmonizome

Up-regulated genes (235):
NEFH, UFSP1, CYTH4, PCARE, SOX4, SPRR1B, SLC9A3, TTC22, EPHB3, IFITM5, FXYD2, GPR68, ART1, OR2A12, JPH4, SCG2, NUTM2F, ABCB11, RSPH6A, SLC10A1, BLID, AKR1D1, C9, ATL3, C1orf146,
ST6GALNAC2, SUMO3, ASIC4, AOC2, HDC, BNIP1, LHX5, SEC14L3, BRICD5, HKDC1, ARX, TUBB1, OR1L6, SHOX2, PHC3, SRL, CYSLTR1, TRHR, LRRC43, ERFL, NPNT, MOS, CPO, CXCR2, IER5L,
EXT1, SULF2, JCHAIN, KLLN, TCF21, SIX1, TGM5, ASTN2, ALOX15, KCNV1, PVRIG, MARK2, GCGR, IFNK, PAX5, MRPS18C, NXPE1, PCDHGA2, CRYGC, SERINC4, NCF1, GAL3ST4, AFM, TRIM31, SYNC,
NACA2, ARRDC3, GNG13, BFSP2, ZNF385A, MPL, BAZ1A, SLC47A2, CELA1, MSX2, NELL1, SLC6A12, PBOV1, RP1, TMEM238L, SIGLEC9, ROS1, SLC30A5, CSNK2A2IP, GOLGA6C, RIMBP3C, MYLIP, SPDEF, KCNIP1, SEC11A,
GRIN2C, PDZRN4, CHRD, SLC22A24, CCL3, FAM181A, CSF3R, MTCL1, TMEM86A, ZC3H11D, RXYLT1, LYPD5, ENTPD3, PROX2, NECTIN4, APOBEC4, ZIC4, OR2A25, IL11, ANKRD50, CLUL1, GSC, NFE2L2, OR51L1, MYH11,
PRRT1B, CPB2, ADAM18, KANK1, ZACN, SCGB1A1, C3orf80, LRTM3, TBX21, AMHR2, CNNM3, PPEF2, CAPS, TMEM225B, LCN9, ATOH8, C1orf185, CTRC, ZNF705D, AREG, IBSP, REP15, H2BW2, CYP27B1, TEKT5,
GUCA1B, DNASE1, SBSN, PTPRG, FMO1, WNT5B, ZNG1E, CXorf65, SLC2A7, MYMK, FGFR2, FRK, SRPK3, CXCL16, DDTL, SLC25A40, CNTNAP4, BTBD16, KHDC3L, OSBPL5, ERVW-1, SLC4A5, S100G, TCF12, PRELP,
VPS9D1, OR2F1, CMPK2, PTPRH, POU2AF1, KIF15, RPS6KL1, LAMTOR2, SMIM43, TEX19, PXDC1, GPX5, BABAM2, CBLN2, BMX, RPEL1, A3GALT2, TBX1, TCF7L1, OXT, PDPR, PRDM9, ITGAM, PTGER1, CARD18,
OR56A1, STK33, ZNF816, CIMAP1B, NPAS4, PASD1, PROKR1, FAIM2, GRXCR1, MZB1, RUFY4, LYG2, ANKRD55, IPO8, PAIP1, TMPRSS11A, CSNK2A3, LY86, AMPD1, TAS1R3, CHRFAM7A, TFRC, SPATA12, DDX17, IL25,
MYO1F, STIM2, TRIM75, CDPF1, TBPL2, PRMT5, C22orf31, ACTL10, KIT, BMP2K
